Organism: Homo sapiens
Source: Enrichr library L1000 Kinase and GPCR Perturbations
Set type: genes differentially expressed after knockdown, knockout, mutation or overexpression of the named gene
Resource: https://clue.io/

Up-regulated or higher (300):
ABO, ACSL6, ACVRL1, ADRA1D, AGRP, AKAP10, ANGEL1, ANKMY1, ANP32CP, APCS, APOBEC3F, APOOL, ARHGAP26, ATP4A, ATP8B3, ATRN, AZGP1P1, B9D2, BATF, BCAS3, BNC1, BRCC3, BRWD1, C2orf72, C3AR1,
C3orf36, C8ORF60, CA5A, CACNA1E, CASZ1, CBARP, CBX8, CCDC40, CCT8L2, CD209, CD226, CD5L, CDH22, CDHR2, CDK10, CDK20, CDKL3, CEP152, CES1P1, CES3, CFHR2, CHAF1B, CHKA, CLCN7, CLDN18,
COL3A1, CORT, CPN1, CPS1-IT1, CPT2, CREB1, CREG1, CRHR1, CRISP2, CRYBB2, CTAG2, CTBS, CYP2C18, CYP2W1, CYP3A7, CYP7B1, DCHS1, DDN, DDX28, DDX41, DGCR6L, DHX34, DLEU2, DNAJC10, DNAJC4,
DOC2B, DPYS, DRICH1, DUX4L8, E2F4, ECSIT, ELAC1, ELOVL2, ENTPD2, EPS8L3, ETV5, FABP5, FAF2, FAM8A1, FANCA, FARP2, FLRT1, FN3K, FOSL2, FOXA2, FOXP3, FPR3, FZD3, GGCX, GLP1R,
GNAI1, GPR137, GPX7, GRIK4, GRTP1, GTF3C1, GTF3C5, GUCY1A2, GUCY2D, GUCY2F, H2AC4, HCFC1, HCG9, HCRTR1, HDAC6, HDLBP, HHEX, HMGN5, HNF4A, HNRNPH1, HOXA6, HS6ST1, HSPB1, IBA57, IGHA1,
IGKV1D-8, IGSF9B, IL12RB1, IPO8, ITGAX, ITPK1, KATNIP, KCNJ4, KCTD3, KHDRBS2, KIAA1654, KIF25, KLK12, LCMT2, LENEP, LILRP2, LLPH, LMTK2, LOC100134713, LPL, LRRC61, LYPLA2, LYPLA2P1, LYRM9, LZTS1,
MAP3K13, MAPK11, MASP1, MATN4, MBD1, MCAM, MED20, MED31, MED7, MEG3, MEGF8, MILR1, MKRN7P, MLXIPL, MOCS1, MORN1, MPST, MRPL16, MSRB1, MST1, MST1L, MTAP, MUC6, N4BP2L2, NAALAD2,
NBR2, NECTIN1, NGB, NGFR, NMUR1, NPHS1, NPIPB3, NXT2, ONECUT1, OR2C1, OSGIN1, OXSM, P2RX2, P2RX3, PAPOLA, PCDHGA1, PCYT1B, PDC, PDHA1, PDX1, PGAP1, PHACTR1, PHIP, PIAS2, PICK1,
PKD1L1-AS1, PLEKHF1, POLH, POLQ, PPIA, PPP2R2B, PRAMEF10, PRPS1, PSMB9, PTGIR, PYGL, RAB4B, RAB6B, RAD52, RALYL, RANBP1, RAPGEFL1, RASSF4, RBFA, RBKS, RBMS2, RBPJL, RCC1, RFX1, RFX3,
RHOT1, RNF126, RPL23A, RPL7A, RPL9, RPRM, RPS16, RYR2, SCT, SEC31B, SEMA3D, SEMA3F, SFRP5, SIRT5, SIX6, SLC19A1, SLC1A2, SLC22A7, SLC25A22, SLC26A1, SLC27A5, SLC39A9, SLC5A4, SLC6A11, SLCO1C1,
SMU1, SPACA9, SPEF1, SPEG, SPTBN2, SRP72, SRSF11, SULT1B1, TAC1, TACR2, TAOK1, TBC1D22A, TBCD, TBX10, TESK2, TEX13A, TGFBR1, THAP3, THBS1, TIMM44, TLE6, TNNI3K, TP53I11, TRIM15, TRPV6,
TTPA, TUBBP5, TUT1, UBE2L6, UBQLN4, UCHL5, UCP1, USP29, VARS1, VENTX, VGF, VN1R1, VPS26C, WIPI1, XBP1, YY1, ZFR, ZIM2, ZNF175, ZNF281, ZNF345, ZNF384, ZNF667, ZNF787, ZNHIT1

Down-regulated or lower (300):
ABHD5, ACBD3, ACTR1A, ADAM30, AGAP2, ALKBH4, ANKH, AP2M1, APBB2, ARHGAP45, ASIC2, ASIC3, ATAD3A, ATAD5, ATG5, ATP13A2, ATP13A3, ATP5IF1, ATP5MG, ATP6V0D1, ATP6V1D, B4GALT2, BACH1, BBIP1, BCAS2,
BCL2L14, BICRAL, BMPR2, BORCS6, BRF1, BTN1A1, C6orf47, CA5B, CABP2, CACNG1, CAPN5, CATSPERG, CCDC82, CDC23, CDC27, CENPB, CETP, CGREF1, CHD3, CHMP2B, CHRNA9, CHST10, CHST3, CIAPIN1, CIITA,
CKAP4, CLBA1, CLCC1, CLDN6, CNPY3, COLGALT1, COLQ, CRYGC, CSDE1, CSTF1, CTNNAL1, CTR9, CUBN, DAP, DAPK2, DCTN2, DGKD, DHTKD1, DKK1, DNAJB12, DPY19L1, DRD4, DXO, DYNC1LI2, EGOT,
EPB41L2, EPHA2, EPS8L2, ETS1, EVC, EXOG, FBXL2, FOSL1, FOXJ3, FRS2, FURIN, FUT8, FZD10, GDAP2, GDF15, GDPD2, GNG10, GPN3, GPR135, GRM2, H2BC3, H3-4, HAND2, HBP1, HDAC3,
HDAC9, HECA, HIVEP3, HLA-DQB2, HMHB1, HS3ST1, HSPA8, HSPG2, HTR1D, HYI, IDH1, IDH3B, IGF2R, IL11, IL5, ILK, ITCH, ITPR3, JAK3, JTB, KBTBD4, KCNK12, KCTD9, KIAA1661, KIN,
KMT5A, KRT33B, KRT37, LAMTOR5, LIMK1, LINC01711, LMO1, LMO7, LPAR1, MACROD1, MAGEC1, MAGEC3, MANBA, MAP4, MAP4K2, MCTS1, MEAK7, METTL18, MFN1, MFSD6, MGAT3, MICALL1, MINK1, MIP, MPP3,
MRPS16, MTCL1, NAA80, NACC2, NBR1, NCBP3, NDRG3, NEDD4L, NKIRAS2, NKX6-1, NNMT, NOAZFP, NOVA1, NPY5R, NRP1, NT5DC3, NTSR1, NUDT7, NUP107, NUP210, OGFR, OGG1, OLFML3, OPRD1, OPTN,
OSBPL10, OVGP1, PCMT1, PER2, PGAM1, PHF2, PIGT, PIK3R4, PLEC, PLEKHM2, PLIN3, PPIC, PPP3CB, PRDX6, PRKD2, PRPF39, PSG11, PSMB5, PSMB6, PSME3IP1, PTPN18, PTPRS, PVR, QARS, RAB22A,
RAB7A, RASSF8, RCN3, RECK, REEP2, REEP5, REST, RINT1, RNF141, RPL21, RPL32, RPL37, RPL6, RPN1, RPS24, RRAGA, RTN4, RWDD1, S100A13, S100A6, SACK1E, SCAPER, SCIN, SDHA, SEC11A,
SEMA4F, SEZ6L, SH3GLB1, SIAH2, SIX5, SLC16A4, SLC18A1, SLC22A17, SLC22A2, SLC25A14, SLC30A4, SLC38A12, SLC38A2, SLC39A1, SLC47A1, SLC4A3, SLC6A2, SLC9A5, SLCO4C1, SMARCAL1, SMG6, SMURF1, SNTA1, SNTB2, SOX3,
SPRING1, SRRT, ST8SIA2, STAM, STK25, STK3, STMN4, STX10, STXBP5L, SUGP1, SYNGR3, TARS1, TBC1D15, TCP10L3, TFE3, TGM3, THADA, THEM6, THOC7, TLCD3A, TMED1, TMEM176A, TMEM50A, TMEM63A, TMX4,
TNFRSF13B, TNFRSF21, TNFSF18, TNPO3, TOR3A, TPM4, TRAPPC14, TRD, TRIM3, TSLIG3A, TSR2, UBE2D2, UBXN1, USH2A, USP21, VAT1, VPS4A, VPS9D1, WNT1, YIF1B, YWHAZ, ZFR2, ZHX3, ZIC4, ZNF556

Set: OPN5 knockdown 96h HEPG2
